Gene set: Sivelestat (sodium tetrahydrate)_SK-MEL-2
Species: Homo sapiens
Database: Harmonizome dataset Tahoe Therapeutics Tahoe 100M Perturbation Atlas
Description: Sivelestat (sodium tetrahydrate) perturbation in SK-MEL-2 cell line (Tahoe Therapeutics)
Set type: drug perturbation
Association: gene-drug perturbation associations by differential expression of gene following drug perturbation
Measurement: gene expression by RNA-seq

Increased expression (100):
- FN1 (fibronectin 1)
- IMMP2L (inner mitochondrial membrane peptidase subunit 2)
- NLGN1 (neuroligin 1)
- NRG3 (neuregulin 3)
- FMN1 (formin 1)
- LSAMP (limbic system associated membrane protein)
- FRMD4A (FERM domain containing 4A)
- FNDC3B (fibronectin type III domain containing 3B)
- CHST11 (carbohydrate sulfotransferase 11)
- RAD51B (RAD51 paralog B)
- FHIT (fragile histidine triad diadenosine triphosphatase)
- LINGO2 (leucine rich repeat and Ig domain containing 2)
- DST (dystonin)
- LRMDA (leucine rich melanocyte differentiation associated)
- MAML3 (mastermind like transcriptional coactivator 3)
- IGF1R (insulin like growth factor 1 receptor)
- CADM1 (cell adhesion molecule 1)
- AGAP1 (ArfGAP with GTPase domain, ankyrin repeat and PH domain 1)
- MSI2 (musashi RNA binding protein 2)
- TMTC2 (transmembrane O-mannosyltransferase targeting cadherins 2)
- CNIH3 (cornichon family AMPA receptor auxiliary protein 3)
- EXOC4 (exocyst complex component 4)
- MACROD2 (mono-ADP ribosylhydrolase 2)
- PRELID2 (PRELI domain containing 2)
- ZBTB20 (zinc finger and BTB domain containing 20)
- LPP (LIM domain containing preferred translocation partner in lipoma)
- RNF213 (ring finger protein 213)
- RERE (arginine-glutamic acid dipeptide repeats)
- SOX6 (SRY-box transcription factor 6)
- KAZN (kazrin, periplakin interacting protein)
- FMNL2 (formin like 2)
- PFKFB4 (6-phosphofructo-2-kinase/fructose-2,6-biphosphatase 4)
- SLC39A11 (solute carrier family 39 member 11)
- JMJD1C (jumonji domain containing 1C)
- CNKSR3 (CNKSR family member 3)
- EYA1 (EYA transcriptional coactivator and phosphatase 1)
- PPFIBP1 (PPFIB scaffold protein 1)
- MAGI2 (membrane associated guanylate kinase, WW and PDZ domain containing 2)
- CFAP20DC (CFAP20 domain containing)
- KCNQ5 (potassium voltage-gated channel subfamily Q member 5)
- FRMD5 (FERM domain containing 5)
- PTK2 (protein tyrosine kinase 2)
- EHBP1 (EH domain binding protein 1)
- CDK6 (cyclin dependent kinase 6)
- SIPA1L1 (signal induced proliferation associated 1 like 1)
- PHLDA1 (pleckstrin homology like domain family A member 1)
- HDAC9 (histone deacetylase 9)
- ASPH (aspartate beta-hydroxylase)
- DIP2C (DIP2 acetate--CoA ligase C (putative))
- AUTS2 (activator of transcription and developmental regulator AUTS2)
- BACE2 (beta-secretase 2)
- CDH13 (cadherin 13)
- MAML2 (mastermind like transcriptional coactivator 2)
- SOX5 (SRY-box transcription factor 5)
- MDGA2 (MAM domain containing glycosylphosphatidylinositol anchor 2)
- WWOX (WW domain containing oxidoreductase)
- SEPTIN9 (septin 9)
- ITGB3 (integrin subunit beta 3)
- INPP5F (inositol polyphosphate-5-phosphatase F)
- LEF1 (lymphoid enhancer binding factor 1)
- SFTPA2 (surfactant protein A2)
- SMYD3 (SET and MYND domain containing 3)
- TNNC1 (troponin C1, slow skeletal and cardiac type)
- ST6GAL1 (ST6 beta-galactoside alpha-2,6-sialyltransferase 1)
- HDAC4 (histone deacetylase 4)
- YEATS2 (YEATS domain containing 2)
- TBC1D5 (TBC1 domain family member 5)
- JARID2 (jumonji and AT-rich interaction domain containing 2)
- ITPR1 (inositol 1,4,5-trisphosphate receptor type 1)
- PTPRG (protein tyrosine phosphatase receptor type G)
- ARID1B (AT-rich interaction domain 1B)
- COA1 (cytochrome c oxidase assembly factor 1)
- FNIP1 (folliculin interacting protein 1)
- BIRC6 (baculoviral IAP repeat containing 6)
- IL1RAP (interleukin 1 receptor accessory protein)
- FOXP1 (forkhead box P1)
- DCBLD2 (discoidin, CUB and LCCL domain containing 2)
- BCAS3 (BCAS3 microtubule associated cell migration factor)
- CCDC91 (coiled-coil domain containing 91)
- NHSL1 (NHS like 1)
- FGGY (FGGY carbohydrate kinase domain containing)
- MBNL1 (muscleblind like splicing regulator 1)
- LRBA (LPS responsive beige-like anchor protein)
- KDM4C (lysine demethylase 4C)
- DENND1A (DENN domain containing 1A)
- ROBO2 (roundabout guidance receptor 2)
- PTPRM (protein tyrosine phosphatase receptor type M)
- SBF2 (SET binding factor 2)
- TEAD1 (TEA domain transcription factor 1)
- MEF2A (myocyte enhancer factor 2A)
- GRIK5 (glutamate ionotropic receptor kainate type subunit 5)
- ZC3HAV1 (zinc finger CCCH-type containing, antiviral 1)
- ARB2A (ARB2 cotranscriptional regulator A)
- DPP6 (dipeptidyl peptidase like 6)
- SPARC (secreted protein acidic and cysteine rich)
- AKT3 (AKT serine/threonine kinase 3)
- PLCB4 (phospholipase C beta 4)
- ZNF827 (zinc finger protein 827)
- SUMF1 (sulfatase modifying factor 1)
- FAF1 (Fas associated factor 1)

Decreased expression (100):
- VIM (vimentin)
- GAPDH (glyceraldehyde-3-phosphate dehydrogenase)
- MT2A (metallothionein 2A)
- UBC (ubiquitin C)
- HSP90AB1 (heat shock protein 90 alpha family class B member 1)
- RPS3 (ribosomal protein S3)
- ANKRD1 (ankyrin repeat domain 1)
- HSPA5 (heat shock protein family A (Hsp70) member 5)
- TMSB10 (thymosin beta 10)
- TM4SF1 (transmembrane 4 L six family member 1)
- CXCL8 (C-X-C motif chemokine ligand 8)
- RPS27A (ribosomal protein S27a)
- EEF2 (eukaryotic translation elongation factor 2)
- EIF1 (eukaryotic translation initiation factor 1)
- RPL23 (ribosomal protein L23)
- CD44 (CD44 molecule (IN blood group))
- HSP90AA1 (heat shock protein 90 alpha family class A member 1)
- ARL6IP1 (ARL6 interacting reticulophagy regulator 1)
- FTL (ferritin light chain)
- RPLP1 (ribosomal protein lateral stalk subunit P1)
- NPM1 (nucleophosmin 1)
- TXNRD1 (thioredoxin reductase 1)
- ICAM1 (intercellular adhesion molecule 1)
- ACTG1 (actin gamma 1)
- RPS8 (ribosomal protein S8)
- RPS12 (ribosomal protein S12)
- ENO1 (enolase 1)
- EMP1 (epithelial membrane protein 1)
- RACK1 (receptor for activated C kinase 1)
- RPL12 (ribosomal protein L12)
- NAP1L1 (nucleosome assembly protein 1 like 1)
- SQSTM1 (sequestosome 1)
- ELL2 (elongation factor for RNA polymerase II 2)
- PRRC2C (proline rich coiled-coil 2C)
- NUCKS1 (nuclear casein kinase and cyclin dependent kinase substrate 1)
- SLC38A1 (solute carrier family 38 member 1)
- GOLGA4 (golgin A4)
- RPS6 (ribosomal protein S6)
- MT1X (metallothionein 1X)
- KLF6 (KLF transcription factor 6)
- LOC112694756 (uncharaterized LOC112694756)
- ST13 (ST13 Hsp70 interacting protein)
- PPFIA1 (PPFI scaffold protein A1)
- TPT1 (tumor protein, translationally-controlled 1)
- LRRFIP1 (LRR binding FLII interacting protein 1)
- RPL37A (ribosomal protein L37a)
- ANXA2 (annexin A2)
- RPLP2 (ribosomal protein lateral stalk subunit P2)
- EIF4A1 (eukaryotic translation initiation factor 4A1)
- RPS13 (ribosomal protein S13)
- SET (SET nuclear proto-oncogene)
- RPL19 (ribosomal protein L19)
- PNRC1 (proline rich nuclear receptor coactivator 1)
- PTMA (prothymosin alpha)
- TFPI2 (tissue factor pathway inhibitor 2)
- NDRG1 (N-myc downstream regulated 1)
- TPM3 (tropomyosin 3)
- RPL15 (ribosomal protein L15)
- PCBP2 (poly(rC) binding protein 2)
- HMGB2 (high mobility group box 2)
- ABL2 (ABL proto-oncogene 2, non-receptor tyrosine kinase)
- RHOA (ras homolog family member A)
- CTNNA1 (catenin alpha 1)
- RPL34 (ribosomal protein L34)
- VMP1 (vacuole membrane protein 1)
- RPL5 (ribosomal protein L5)
- RPL32 (ribosomal protein L32)
- DNAJC5 (DnaJ heat shock protein family (Hsp40) member C5)
- CENPF (centromere protein F)
- RTN4 (reticulon 4)
- RPL36A (ribosomal protein L36a)
- RPL9 (ribosomal protein L9)
- RPL31 (ribosomal protein L31)
- MYH9 (myosin heavy chain 9)
- NAMPT (nicotinamide phosphoribosyltransferase)
- LMNA (lamin A/C)
- SOD2 (superoxide dismutase 2)
- NAV2 (neuron navigator 2)
- KTN1 (kinectin 1)
- EIF4A2 (eukaryotic translation initiation factor 4A2)
- TAX1BP1 (Tax1 binding protein 1)
- GARS1 (glycyl-tRNA synthetase 1)
- RPS5 (ribosomal protein S5)
- JUN (Jun proto-oncogene, AP-1 transcription factor subunit)
- RPS4X (ribosomal protein S4 X-linked)
- IER3 (immediate early response 3)
- HLA-E (major histocompatibility complex, class I, E)
- RPL4 (ribosomal protein L4)
- RPL8 (ribosomal protein L8)
- RPS23 (ribosomal protein S23)
- RPL36 (ribosomal protein L36)
- CCNI (cyclin I)
- RPL28 (ribosomal protein L28)
- MTPN (myotrophin)
- RPL17-C18orf32 (RPL17-C18orf32 readthrough)
- FLNA (filamin A)
- YBX3 (Y-box binding protein 3)
- MAP1LC3B (microtubule associated protein 1 light chain 3 beta)
- S100A9 (S100 calcium binding protein A9)
- TAF1D (TATA-box binding protein associated factor, RNA polymerase I subunit D)
